Gene set: Sequencing Androgen-Regulated Mouse Granulosa GSE158218 1
Species: Mus musculus
Database: Enrichr library RNAseq Automatic GEO Signatures Human
Study: GSE158218
Set type: genes differentially expressed between conditions of a GEO RNA-seq study

Up-regulated or higher (250):
4933427D14Rik ABCA10 Abcc6 AC005943.2 ACRC Actg2 Agbl2 Ankrd12 Ankrd16 ANKRD20A8P ANKRD36BP2 ANKRD36C Ankrd48 Apbb2 Atm Atrx B4galt5 BCL2L2-PABPN1 Bco2 Bdp1 Bicd1 Bin1 BOD1L1 Braf C11ORF65
C22ORF23 C4bp-ps1 Cacnb4 Cacng8 CCDC144A Ccdc57 Ccn2 Cd274 Cd55 Cdc14a CEP170P1 Cep95 Cfap70 Chd2 Col4a5 Cpeb4 CRYBB2P1 CSPG4P10 CTD-2370N5.3 Cul4b Cxcl2 CYP4F35P Dcaf8 Dclk2 Dnah1
DNM1P51 Dnmbp Dync2h1 Efhd1 Emp1 ENO1P1 Epb41l2 Epb41l5 Ercc6 Ermard Errfi1 Fah FAM106A Fbxo27 Fbxw20 Fer1l4 Filip1 Fndc3b Foxn3 Fpr1 Fpr3 Gabrr2 Gcc2 Gcnt1 GLUD1P3
Gnal Gng11 Gpatch2l Gpcpd1 Gpr155 GSDMB GUSBP2 GUSBP9 Haghl Hipk2 HIST2H2AA3 HIST2H4B Hycc2 Il1r1 Insr Irs2 Itga2 ITGB1P1 Itgb8 Kcnk13 Kctd3 KIAA1107 KIAA1147 KIAA1549L KIAA1551
KIAA2026 Klf7 Klf8 Klf9 Klrd1 Klrk1 Lifr LINC00672 LINC01347 Lmcd1 Lmntd2 Lrig2 MAGED4B Gckr Map6 Mga Mical1 Mkln1 Naxd Ncam1 Nfasc Nfat5 Nin Nphp3 NPIPB5
Nt5c1b Ntn4 Nudt16 NUTM2A NUTM2E OR2C3 Osr1 Pakap Pcdh12 Pcdhga5 Pcnx4 Pcsk5 Pdia5 PDPK2P Pfkfb2 PFN1P2 PKD1P1 PKD1P5 Pla2g4a Pla2g4b PLGLB1 Poln POLR2J3 Porcn Ppp1r3f
Ppp4r4 Prickle4 Prkab2 Prtg Tep1 Ptgs2 Pwp2 Pxylp1 Rasef Rbak Rec8 Reps2 Rhou RP1-27O5.3 RP11-124L9.6 RP11-206L10.2 RP11-274B21.1 RP11-308D16.2 RP11-347C12.1 RP11-468E2.2 RP11-47I22.4 RP11-495P10.10 RP11-507M3.1 RP11-598P20.5 RP11-644F5.10
RP11-686D22.7 RP11-761N21.2 RP11-96L14.7 RP13-104F24.1 RP5-1021I20.4 RP5-1052I5.2 RP5-850E9.3 Rps6ka5 Rwdd2a Sack1f Samd8 Sat1 Satb1 Scimp Scn3b Scyl3 SEC14L1P1 Sec14l2 Sec31b Serpina10 Setd2 Setdb1 Sh3rf3 Slc11a1 Slc22a4
Slc26a4 SMG1P3 Smpd2 Snx22 SPDYE10P Spry4 Ssh1 St3gal5 Taf8 Tcn2 TEKT4P2 Thbs1 Tiparp Tmcc1 Tmed6 Tmem171 Tmem184a Tmem44 Tmtc1 Tpst2 Trim34a Tsc1 Tsc22d3 Tssk4 Ttc39b
Ttn TVP23C Uggt2 Usp27x Vcam1 Vegfa Vipr1 Vmac Zc3h12c Zdbf2 Zdhhc17 Zeb2 Zfc3h1 Zfp507 Zfp532 Zfp93 ZNF234 ZNF3 ZNF337 ZNF552 ZNF573 ZNF621 Zrsr2 Zscan29 Zscan30

Down-regulated or lower (250):
Abhd17c, AC004381.6, AC007906.1, Adamts16, Adgrf3, Adgrg2, AL021546.6, AL513122.2, Aldh16a1, Aldh1b1, Aldoc, Alx4, ANKRD20A3, Ano2, AP000295.9, APOBEC3D, Arhgef39, Asf1b, Atg7, Atrip, Aurkaip1, Bard1, Bcl7c, Best3, Btbd8,
Bud23, C1ORF122, C9ORF40, Calb2, Ccdc85b, Ccnd1, Cdc50b, Cdc6, Cdk14, Cdt1, Cenpq, Chaf1b, Chn1, Chst5, Cltb, Cmtm1, Cnih3, Cntf, COMMD3-BMI1, Cops3, Cplane2, Csrp2, CTD-2561J22.2, Ctsc, Dclre1a,
Dcxr, Ddias, Dennd2d, Dpf3, Dpm3, E2f1, Eif4ebp1, Emc8, Epha2, Ephb3, Exo1, FAM111B, Fam171a1, Fam229b, Fance, Fbxw9, Fen1, Fgf13, Fhdc1, Foxo6, Fscn1, Fzd2, Gata2, Gins2, Gipc2,
Glrx5, Gmnn, Gng5, Gpr39, GS1-114I9.3, H2ax, Hat1, Hgh1, Hhex, HIST2H2AA4, Hspa14, Id2, IFI6, IFNWP19, Il11, ISOC2, Jun, Kcnrg, Khk, KIAA0101, Kif24, Klhl25, Lcmt2, Lgr5, Lmnb1,
Lsm10, Lsm4, Ly96, Marchf3, Mb21d2, Mblac1, Mcm10, Mcm2, Melk, Mfhas1, Mgarp, Mgst2, Mnx1, Mpv17l2, Mrpl20, Mrpl23, Mrpl34, Mrpl4, Mrpl53, Mrps2, Mrps26, Mrps6, Msrb1, Mvb12b, Myo5b,
Nabp2, Naxe, NCBP2-AS2, Ncs1, Ndufa6, Ndufb10, NDUFC2-KCTD14, Nedd4l, Ngdn, Ngf, Nppb, Nsun5, Nuak2, Nudt8, Nup93, NUTM2B, Oaf, Id3, Padi1, Pax9, Pcdh15, Pdgfrb, Pdk4, Pecr, Pgam5,
Phlda2, Pitx1, Pkp2, Plcd1, Plppr4, PMF1-BGLAP, Pnkd, Pnp, Pop7, PPAN-P2RY11, Ppm1n, Pradc1, PRH1-PRR4, Prim1, Prpf19, Psmg1, Rab7b, Rbbp8, Rbx1, Reep1, Rfc2, Rfc3, Rfc5, Rgs4, Rgs5,
Rnf166, RP1-130H16.18, RP1-76C18.1, RP11-104G3.2, RP11-343C2.9, RP11-423H2.1, RP11-45M22.4, RP11-574F21.3, RP11-835E18.4, RP11-977G19.10, RP11-98J23.2, RP4-539M6.19, Rpa1, Rpa3, Rpp25, Rpusd1, Rpusd2, Sdc1, Sh2d4a, Shc4, Skp2, Slc25a10, Slc25a39, Slc25a5, Slc38a4,
Slf1, Smad6, Socs2, Steap3, Stoml2, Suv39h1, Sync, Taf5l, Taf6, Tarbp2, Tbc1d10b, Terf2, Thap7, TIGD7, Tipin, Tk1, Tlcd3a, Tmc6, Tmco4, Tmem106c, Tmem11, Tmem229b, Tmem70, Tnfrsf19, Tomm40,
TPI1P1, TRIM6-TRIM34, Trim8, Tsr3, Ttll6, Txk, Tyms, Ube2t, Uhrf1, Ung, Usp18, Usp39, Vegfc, Vgf, Vrk1, Wdr25, Wdr76, ZACN, Zfat, Zfp367, Zfp689, Zfp703, ZNF358, ZNF438, ZNF564
